Organism: Homo sapiens
Source: Harmonizome dataset Tahoe Therapeutics Tahoe 100M Perturbation Atlas
Set type: drug perturbation
Association: gene-drug perturbation associations by differential expression of gene following drug perturbation
Measurement: gene expression by RNA-seq

Increased expression (100):
EGFR ERO1A CES1 SEMA3C SPAG9 SLTM NAMPT PDE4D ERRFI1 ELL2 FTH1 DSCAM GRAMD1B MYH9 MCL1 TXNRD1 MYOF ARIH1 FAM13A LMO7 RUNX1 HIVEP2 RBPJ TOP1 DOCK5
FHIP1A ARRDC3 PM20D1 KMT2E PLEC HNRNPU AGO2 ASPH NFKB1 THSD4 RNF145 PPP6R3 JMJD1C MCTP1 CAPZA2 INTS6 UVRAG SOD2 LOC112694756 SHANK2 HELZ ZC3H11A RICTOR SMAD3 PDLIM5
PTPRJ HYOU1 HOMER1 PYGL USP9X BCAR3 NEDD4L GSK3B NR3C1 GCLC TSC22D2 FZR1 TBC1D22A NPTN CTNNA1 ATP13A3 DYNC1H1 ATP2B1 HSPA8 HOOK2 PCBP2 EFNA5 DTNA UBC DSPP
TPD52 ANKRD37 PHLDA1 PAPOLA ABTB2 SIK3 DYRK1A EGLN3 ANO6 VOPP1 MYO1E UBA6 ECT2 HUWE1 ROBO1 PUM2 PTPRM MACF1 KCMF1 PITPNC1 EPAS1 CNOT1 NSUN6 YWHAZ TNFAIP8

Decreased expression (100):
- MT2A (metallothionein 2A)
- TMSB10 (thymosin beta 10)
- GAPDH (glyceraldehyde-3-phosphate dehydrogenase)
- TPT1 (tumor protein, translationally-controlled 1)
- ACTG1 (actin gamma 1)
- EGR1 (early growth response 1)
- RPL35A (ribosomal protein L35a)
- CEACAM5 (CEA cell adhesion molecule 5)
- MYL12A (myosin light chain 12A)
- RPL37A (ribosomal protein L37a)
- RPS24 (ribosomal protein S24)
- SLC38A1 (solute carrier family 38 member 1)
- HLA-B (major histocompatibility complex, class I, B)
- SEC61G (SEC61 translocon subunit gamma)
- ZMYND8 (zinc finger MYND-type containing 8)
- LAMC2 (laminin subunit gamma 2)
- RPL31 (ribosomal protein L31)
- BLZF1 (basic leucine zipper nuclear factor 1)
- RBM25 (RNA binding motif protein 25)
- IER3 (immediate early response 3)
- ANKRD12 (ankyrin repeat domain 12)
- RPS3 (ribosomal protein S3)
- RPL9 (ribosomal protein L9)
- MT1X (metallothionein 1X)
- FTL (ferritin light chain)
- ZBTB20 (zinc finger and BTB domain containing 20)
- B2M (beta-2-microglobulin)
- HM13 (histocompatibility minor 13)
- CALM1 (calmodulin 1)
- RPS29 (ribosomal protein S29)
- RPS27A (ribosomal protein S27a)
- YWHAB (tyrosine 3-monooxygenase/tryptophan 5-monooxygenase activation protein beta)
- RPL34 (ribosomal protein L34)
- MKNK2 (MAPK interacting serine/threonine kinase 2)
- IFI6 (interferon alpha inducible protein 6)
- LANCL2 (LanC like glutathione S-transferase 2)
- CST3 (cystatin C)
- ID1 (inhibitor of DNA binding 1)
- EIF1 (eukaryotic translation initiation factor 1)
- POTEF (POTE ankyrin domain family member F)
- STAT1 (signal transducer and activator of transcription 1)
- S100A11 (S100 calcium binding protein A11)
- RPS8 (ribosomal protein S8)
- RPLP1 (ribosomal protein lateral stalk subunit P1)
- RPLP2 (ribosomal protein lateral stalk subunit P2)
- S100A6 (S100 calcium binding protein A6)
- MYL12B (myosin light chain 12B)
- RPS6 (ribosomal protein S6)
- AREG (amphiregulin)
- RTN4 (reticulon 4)
- ARPC2 (actin related protein 2/3 complex subunit 2)
- S100A9 (S100 calcium binding protein A9)
- VIM (vimentin)
- RABGEF1 (RAB guanine nucleotide exchange factor 1)
- PSMA7 (proteasome 20S subunit alpha 7)
- WSB1 (WD repeat and SOCS box containing 1)
- H3-3B (H3.3 histone B)
- EIF2AK2 (eukaryotic translation initiation factor 2 alpha kinase 2)
- GFPT1 (glutamine--fructose-6-phosphate transaminase 1)
- RPL37 (ribosomal protein L37)
- RPL36A (ribosomal protein L36a)
- RPS21 (ribosomal protein S21)
- PTMA (prothymosin alpha)
- ATP1B1 (ATPase Na+/K+ transporting subunit beta 1)
- UQCRB (ubiquinol-cytochrome c reductase binding protein)
- KPNB1 (karyopherin subunit beta 1)
- MTDH (metadherin)
- S100A10 (S100 calcium binding protein A10)
- TPM4 (tropomyosin 4)
- CAV2 (caveolin 2)
- RPS19 (ribosomal protein S19)
- PDXDC1 (pyridoxal dependent decarboxylase domain containing 1)
- RPL36 (ribosomal protein L36)
- RPL38 (ribosomal protein L38)
- RPL11 (ribosomal protein L11)
- VDAC1 (voltage dependent anion channel 1)
- TM4SF1 (transmembrane 4 L six family member 1)
- SLC25A37 (solute carrier family 25 member 37)
- COXFA4L3 (cytochrome c oxidase associated subunit FA4L3)
- FOSL1 (FOS like 1, AP-1 transcription factor subunit)
- RPS16 (ribosomal protein S16)
- RPS13 (ribosomal protein S13)
- TMTC2 (transmembrane O-mannosyltransferase targeting cadherins 2)
- COX4I1 (cytochrome c oxidase subunit 4I1)
- RPL23 (ribosomal protein L23)
- ACBD3 (acyl-CoA binding domain containing 3)
- AGR2 (anterior gradient 2, protein disulphide isomerase family member)
- SDC4 (syndecan 4)
- TCF25 (TCF25 ribosome quality control complex subunit)
- ENO2 (enolase 2)
- ATP5MG (ATP synthase membrane subunit g)
- EIF2S2 (eukaryotic translation initiation factor 2 subunit beta)
- ELF3 (E74 like ETS transcription factor 3)
- ARL6IP1 (ARL6 interacting reticulophagy regulator 1)
- ATRX (ATRX chromatin remodeler)
- SMIM14 (small integral membrane protein 14)
- EPS8 (EGFR pathway substrate 8, signaling adaptor)
- TMEM87A (transmembrane protein 87A)
- HMGA1 (high mobility group AT-hook 1)
- ZC3HAV1 (zinc finger CCCH-type containing, antiviral 1)

Gene set: Tolcapone_NCI-H1573
Tolcapone perturbation in NCI-H1573 cell line (Tahoe Therapeutics)
